NR0B1
Homo sapiens, Harmonizome dataset CM4AI KOLF21J CRISPRi Gene Perturbation Atlas

nuclear receptor subfamily 0, group B, member 1. This gene encodes a protein that contains a DNA-binding domain. The encoded protein acts as a dominant-negative regulator of transcription which is mediated by the retinoic acid receptor. This protein also functions as an anti-testis gene by acting antagonistically to Sry. Mutations in this gene result in both X-linked congenital adrenal hypoplasia and hypogonadotropic hypogonadism. [provided by RefSeq, Jul 2008] (NCBI Entrez Gene Database, 190)

Set type: gene perturbation
Association: gene-gene perturbation associations by differential expression of gene A following perturbation of gene B
Measurement: gene expression by RNA-seq

Increased expression (206):
CFHR3, C8orf48, GJB3, KCNJ9, DSG3, APOA2, FOLR3, ADH1C, TLX3, NCF1, HCRTR1, NANOS2, FAM90A26, CD6, CLEC12A, ASB15, ADAMTS5, SLC26A1, SERPINA10, BSND, TNFSF13, ADAD2, TRPV5, ACY3, SPACA7,
LOC105378220, SLC10A5, OR9K2, PSD2, PITX3, ANKRD30A, C2orf78, GRP, ASGR2, C3orf22, TMEM217, TTLL2, GNG13, SPINK13, SETSIP, SPRR2D, PTGS2, CD226, SBK3, OR9H1, TENT5C, STING1, IRAG2, SEPTIN14, GPX6,
TRAPPC3L, CD300LF, ALX4, CATSPERZ, CBY2, H4C14, SPMIP9, CIMIP2C, SPEGNB, PRR20G, NHERF4, LOC124906010, CFAP97D2, H4C15, ACER1, GRAP, SPATA22, PTP4A1, CATSPER3, NXPE2, ITK, ARL5C, OASL, DPF3, MS4A6E,
TMEM235, RASAL3, ATP2B3, IMPG1, GATA1, PRDM6, DLK2, OR13H1, ASIC3, ASIC4, C7orf57, NDRG1, CLEC4G, DGCR6, QNG1, BCL2A1, KCNS2, GSTT2B, CST4, RGSL1, SUPT20HL1, LENEP, RSAD2, GSTA1, TMEM132E,
HIGD2B, PSG9, CABP7, CYP2A6, FSHR, VWA7, APOC2, MAMLD1, MAB21L3, FAM209B, CPA5, SPINK9, C11orf16, NPFFR1, TRADD, UGT2B17, SHISA8, CAMK2A, CCDC185, MUC17, IL40, MORC1, NRGN, GPBAR1, NLRP8,
GALNT15, PRAP1, THEM5, TGM1, GLRA1, TCN1, MAEL, BANF2, TEX26, CDCP2, SLC18A1, ASCL1, GOLGA8R, NPAS4, WFDC10A, KCNA4, C5AR2, MC5R, POU3F3, ALOX5AP, PFN3, TBC1D26, LAMB4, PCDH20, DCAF8L2,
CNGB1, SCGB1A1, DCT, SMIM17, LINC02560, PYDC1, FGF18, TRMT13, CCNL2, RPS4X, PFKM, CPSF2, MCTS1, CSF1, CIART, TSHZ2, TXNL4A, TACC3, ATAT1, KPTN, RPL7A, CPNE9, ZNF462, ZNF79, CTHRC1,
ZNF490, ICAM3, C11orf96, MYZAP, CACNG6, ROCK1, ABTB3, CD276, CHTF8, PTPRK, INSR, PLCXD2, METRN, HAPLN2, PNRC1, AKAP6, TAP2, HAX1, HNRNPA2B1, LZIC, RORB, WDR90, HGH1, SLC16A10, ATP2B1,
MEX3A, LONP1, NDUFB10, CAPN13, USP12, UGGT2

Decreased expression (88):
- ZC3H12A (zinc finger CCCH-type containing 12A)
- ZNF821 (zinc finger protein 821)
- LEF1 (lymphoid enhancer binding factor 1)
- KBTBD12 (kelch repeat and BTB domain containing 12)
- CACNA2D4 (calcium voltage-gated channel auxiliary subunit alpha2delta 4)
- C3orf18 (chromosome 3 open reading frame 18)
- POU5F2 (POU domain class 5, transcription factor 2)
- CTRL (chymotrypsin like)
- PRPH2 (peripherin 2)
- PLXDC1 (plexin domain containing 1)
- ZNF419 (zinc finger protein 419)
- C11orf86 (chromosome 11 open reading frame 86)
- AANAT (aralkylamine N-acetyltransferase)
- AHSP (alpha hemoglobin stabilizing protein)
- OR6B1 (olfactory receptor family 6 subfamily B member 1)
- ZBTB16 (zinc finger and BTB domain containing 16)
- MS4A12 (membrane spanning 4-domains A12)
- PCDHB10 (protocadherin beta 10)
- SOX18 (SRY-box transcription factor 18)
- SCNN1G (sodium channel epithelial 1 subunit gamma)
- LCN15 (lipocalin 15)
- P2RY6 (pyrimidinergic receptor P2Y6)
- PRR29 (proline rich 29)
- TAS2R19 (taste 2 receptor member 19)
- LRRC61 (leucine rich repeat containing 61)
- XPNPEP2 (X-prolyl aminopeptidase 2)
- GMNC (geminin coiled-coil domain containing)
- F7 (coagulation factor VII)
- TDRD6 (tudor domain containing 6)
- LRRC63 (leucine rich repeat containing 63)
- XCR1 (X-C motif chemokine receptor 1)
- TTC9B (tetratricopeptide repeat domain 9B)
- GCNT3 (glucosaminyl (N-acetyl) transferase 3, mucin type)
- LRTM3 (leucine rich repeat transmembrane protein 3)
- CTSF (cathepsin F)
- WNT9B (Wnt family member 9B)
- LEKR1 (leucine, glutamate and lysine rich 1)
- ERVV-2 (endogenous retrovirus group V member 2, envelope)
- PHF24 (PHD finger protein 24)
- GABRR2 (gamma-aminobutyric acid type A receptor subunit rho2)
- SPDYE17 (speedy/RINGO cell cycle regulator family member E17)
- PLET1 (placenta expressed transcript 1)
- TMEM132D (transmembrane protein 132D)
- LIX1 (limb and CNS expressed 1)
- CARMIL3 (capping protein regulator and myosin 1 linker 3)
- PDCL2 (phosducin like 2)
- IFI16 (interferon gamma inducible protein 16)
- PHKA1 (phosphorylase kinase regulatory subunit alpha 1)
- SRSF8 (serine and arginine rich splicing factor 8)
- HHAT (hedgehog acyltransferase)
- ADCY8 (adenylate cyclase 8)
- ATF7IP2 (activating transcription factor 7 interacting protein 2)
- CA10 (carbonic anhydrase 10 (inactive))
- INPP1 (inositol polyphosphate-1-phosphatase)
- SNTB2 (syntrophin beta 2)
- PCNP (PEST proteolytic signal containing nuclear protein)
- CENPW (centromere protein W)
- TADA1 (transcriptional adaptor 1)
- NDST2 (N-deacetylase and N-sulfotransferase 2)
- AMBP (alpha-1-microglobulin/bikunin precursor)
- CYSRT1 (cysteine rich tail 1)
- TYMP (thymidine phosphorylase)
- PKNOX1 (PBX/knotted 1 homeobox 1)
- SGO1 (shugoshin 1)
- GPR135 (G protein-coupled receptor 135)
- CPM (carboxypeptidase M)
- PHEX (phosphate regulating endopeptidase X-linked)
- PBX1 (PBX homeobox 1)
- AK7 (adenylate kinase 7)
- AEN (apoptosis enhancing nuclease)
- GAA (alpha glucosidase)
- SUFU (SUFU negative regulator of hedgehog signaling)
- PCDHA1 (protocadherin alpha 1)
- ABLIM3 (actin binding LIM protein family member 3)
- MOGAT3 (monoacylglycerol O-acyltransferase 3)
- C3 (complement C3)
- SH3BP2 (SH3 domain binding protein 2)
- MRPL30 (mitochondrial ribosomal protein L30)
- MSH5 (mutS homolog 5)
- RCN3 (reticulocalbin 3)
- BTN1A1 (butyrophilin subfamily 1 member A1)
- AP1S1 (adaptor related protein complex 1 subunit sigma 1)
- SELENON (selenoprotein N)
- DPYS (dihydropyrimidinase)
- DBT (dihydrolipoamide branched chain transacylase E2)
- MMP9 (matrix metallopeptidase 9)
- GLOD4 (glyoxalase domain containing 4)
- SMTNL2 (smoothelin like 2)
